Set: cytochalasin B-1122
Species: Homo sapiens
Database: Enrichr library Old CMAP
Set type: genes differentially expressed after treatment with a drug or compound
Resource: http://www.broadinstitute.org/cmap/

Up-regulated or higher (100):
ABCC3, ACTMAP, AKR1C3, ANKRD10, ANXA3, AREG, ARID5B, ARTN, ASNS, ATXN1, BCAR3, BCL6, BTG1, CALHM2, CBLB, CBX4, CBX7, CCNG2, CD44, CLK1, CRISPLD2, DAAM1, DAPK3, DDIT3, DNMBP,
DTNA, DUSP3, DUSP4, DUSP5, EEIG1, ELOVL2, EPPK1, FAM174B, FERMT2, FLNB, GBP2, GIT2, GPR19, HADHA, HBP1, HOXC13, ID1, ID3, IL6ST, ING1, ITCH, KIF18A, KLF4, KLF6, KLHL24,
KPNB1, KPTN, LMCD1, LOC729580, LPP, MAFF, MGLL, MICALL1, MUS81, MYH9, MZF1, NCAPH2, NEDD9, NEU1, NFIB, NPM3, PALLD, PAN2, PAWR, PCNX4, PDLIM5, PDLIM7, PEX26, PHLDA1, PLEKHF2,
RAB27B, RAB2A, RPS6KA5, RRAGC, SETDB1, SLC7A11, SPANXC, SRF, ST3GAL5, ST6GALNAC2, STX12, SYTL2, TPM4, TRAF4, TRAF5, TRAPPC6A, TRIO, VAV3, VCL, VEGFA, WDR1, WEE1, ZNF184, ZNF33B, ZYX

Down-regulated or lower (100):
- ACVR1 (activin A receptor type 1)
- B3GNT1
- C12orf43 (chromosome 12 open reading frame 43)
- CBLL1 (Cbl proto-oncogene like 1)
- CCDC86 (coiled-coil domain containing 86)
- CCNJ (cyclin J)
- CDT1 (chromatin licensing and DNA replication factor 1)
- CHCHD7 (coiled-coil-helix-coiled-coil-helix domain containing 7)
- CHRNA5 (cholinergic receptor nicotinic alpha 5 subunit)
- CLDN9 (claudin 9)
- CROT (carnitine O-octanoyltransferase)
- DBF4 (DBF4-CDC7 kinase regulatory subunit)
- DNAJB6 (DnaJ heat shock protein family (Hsp40) member B6)
- DOLK (dolichol kinase)
- E2F8 (E2F transcription factor 8)
- EEF2KMT (eukaryotic elongation factor 2 lysine methyltransferase)
- EGR3 (early growth response 3)
- ERCC6L (ERCC excision repair 6 like DNA helicase)
- FAM30A (family with sequence similarity 30 member A)
- FAM50B (family with sequence similarity 50 member B)
- FAM86B1 (family with sequence similarity 86 member B1 (gene/pseudogene))
- FASTKD5 (FASTK mitochondrial RNA regulator 5)
- FCHSD2 (FCH and double SH3 domains 2)
- FEM1C (fem-1 homolog C)
- FEN1 (flap structure-specific endonuclease 1)
- FHOD1 (formin homology 2 domain containing 1)
- FKBPL (FKBP prolyl isomerase like)
- GCC1 (GRIP and coiled-coil domain containing 1)
- GNAI2 (G protein subunit alpha i2)
- GUSBP3 (GUSB pseudogene 3)
- IP6K1 (inositol hexakisphosphate kinase 1)
- IPPK (inositol-pentakisphosphate 2-kinase)
- KCTD15 (potassium channel tetramerization domain containing 15)
- KCTD5 (potassium channel tetramerization domain containing 5)
- LMAN2L (lectin, mannose binding 2 like)
- LOC388796
- LPCAT1 (lysophosphatidylcholine acyltransferase 1)
- MAGEH1 (MAGE family member H1)
- MAP3K3 (mitogen-activated protein kinase kinase kinase 3)
- MAP6D1 (MAP6 domain containing 1)
- MCM10 (minichromosome maintenance 10 replication initiation factor)
- MEPCE (methylphosphate capping enzyme)
- MFSD12 (major facilitator superfamily domain containing 12)
- MICA (MHC class I polypeptide-related sequence A)
- MID1IP1 (MID1 interacting protein 1)
- MNS1 (meiosis specific nuclear structural 1)
- MRM3 (mitochondrial rRNA methyltransferase 3)
- MYBBP1A (MYB binding protein 1a)
- NIP7 (nucleolar pre-rRNA processing protein NIP7)
- NXN (nucleoredoxin)
- P2RY2 (purinergic receptor P2Y2)
- PARP1 (poly(ADP-ribose) polymerase 1)
- PCF11 (PCF11 cleavage and polyadenylation factor subunit)
- PCTP (phosphatidylcholine transfer protein)
- PHLDA2 (pleckstrin homology like domain family A member 2)
- PHLDA3 (pleckstrin homology like domain family A member 3)
- PKD2 (polycystin 2, transient receptor potential cation channel)
- POP1 (POP1 ribonuclease P/MRP subunit)
- POU2F1 (POU class 2 homeobox 1)
- PSME3IP1 (proteasome activator subunit 3 interacting protein 1)
- RAD51AP1 (RAD51 associated protein 1)
- RANBP6 (RAN binding protein 6)
- RBM14 (RNA binding motif protein 14)
- RBM38 (RNA binding motif protein 38)
- RHOB (ras homolog family member B)
- RIC8B (RIC8 guanine nucleotide exchange factor B)
- RMI1 (RecQ mediated genome instability 1)
- SCML2 (Scm polycomb group protein like 2)
- SETMAR (SET and mariner transposase domain methyltransferase)
- SF3B4 (splicing factor 3b subunit 4)
- SKIC2 (SKI2 subunit of superkiller complex)
- SLC39A7 (solute carrier family 39 member 7)
- SLC61A1 (solute carrier family 61 member 1)
- SLC66A2 (solute carrier family 66 member 2)
- SMAD7 (SMAD family member 7)
- SMYD5 (SMYD family member 5)
- SOBP (sine oculis binding protein homolog)
- SPATA2L (spermatogenesis associated 2 like)
- SREBF1 (sterol regulatory element binding transcription factor 1)
- SS18L1 (SS18L1 subunit of BAF chromatin remodeling complex)
- STXBP1 (syntaxin binding protein 1)
- SUOX (sulfite oxidase)
- SUSD4 (sushi domain containing 4)
- TGS1 (trimethylguanosine synthase 1)
- TIMM22 (translocase of inner mitochondrial membrane 22)
- TMEM131 (transmembrane protein 131)
- TOR3A (torsin family 3 member A)
- TSPYL4 (TSPY like 4)
- TTC4 (tetratricopeptide repeat domain 4)
- TTI2 (TELO2 interacting protein 2)
- TXLNG (taxilin gamma)
- TXNIP (thioredoxin interacting protein)
- UBE2W (ubiquitin conjugating enzyme E2 W)
- UNC13B (unc-13 homolog B)
- USP5 (ubiquitin specific peptidase 5)
- ZMYM1 (zinc finger MYM-type containing 1)
- ZNF12 (zinc finger protein 12)
- ZNF253 (zinc finger protein 253)
- ZNF430 (zinc finger protein 430)
- ZNF611 (zinc finger protein 611)
